Organism: Homo sapiens
Source: Harmonizome dataset Tahoe Therapeutics Tahoe 100M Perturbation Atlas
Set type: drug perturbation
Association: gene-drug perturbation associations by differential expression of gene following drug perturbation
Measurement: gene expression by RNA-seq

Increased expression (100):
HSPA5 HSP90B1 MYH9 PRELID2 ARGLU1 ERRFI1 SCD ASPH LRCH1 SMAD3 FAT1 PGK1 GBE1 RNF43 RNF149 SORBS1 ZMYM2 B4GALT5 P4HA1 BTBD9 HNRNPA2B1 HIVEP3 CTNND1 ERO1A BNIP3L
PDIA3 PLOD2 HYOU1 SLC2A1 ENO1 TM9SF2 UBR2 NRIP1 EHF PDK3 IFNGR1 ATP2C2 LPP HELZ PDIA4 YEATS2 RBM26 AGAP1 NFE2L1 ESYT2 MGAT5 KDM3A XPO1 ARRDC3 PFKP
PHF3 SEMA4B MXI1 DSPP RAD23B ZDHHC20 PHC3 MCTP2 ABCC3 MEF2A PDIA6 HBS1L CD46 PLSCR2 CYP3A5 EGLN3 TRERF1 SRRM2 RALGAPA2 RBM33 BRWD3 KMT2C MACF1 PADI1 FNIP1
FNDC3B TMED2 GOLGA4 YWHAZ SREBF2 TTC3 UTY PACSIN2 MATR3 PKM SFTPA2 PDS5B DNM2 APOL1 ARHGAP5 DDX6 DSCAML1 OGT NCOR2 PFKFB3 AP3B1 CTNNA1 HPCAL1 SSR1 HSP90AB1

Decreased expression (100):
EGR1, LMO7, EZR, FOS, STAT1, MACC1, EPSTI1, B2M, EPS8, LOC102724023, RAB7A, GAPDH, RIGI, ZMYND8, SYNE2, PLSCR1, MYO1E, IRF1, JUN, CCNL1, STAT3, MX1, TMC5, LYZ, MX2,
SPATA13, H1-0, SQSTM1, SP100, PERP, ANXA2, CHST11, VMP1, GMDS, GOLGB1, ARIH1, PARP14, LCN2, ITPKC, UBC, ZKSCAN1, ASH1L, ZFP36L1, P4HB, EXT1, SLC12A2, XAF1, DDIT3, ERN1, NAMPT,
FOSB, PHACTR4, BLZF1, PATJ, IGFBP3, GCC2, RAB11FIP1, PMP22, ARF4, SEC31A, EPHB2, ITGA6, FOXP1, OAS1, RABGAP1L, PTMA, ARHGEF38, SOD2, SPDYA, NFKBIZ, TPT1, ATF6, HM13, APOL6, MCU,
TRIM2, RBM47, UFM1, TJP1, HLA-B, ZC3HAV1, HNRNPC, UGDH, FTH1, SAMD4A, STAT2, LAP3, SLC7A1, IFI27, PARP9, TM4SF1, FTL, OASL, IFIT3, CXCL8, UBR1, NCKAP5, MCTP1, ZSWIM6, SNTB1

Gene list: Flumatinib (mesylate)_COLO 205
Flumatinib (mesylate) perturbation in COLO 205 cell line (Tahoe Therapeutics)
